Organism: Homo sapiens
Source: Harmonizome dataset NIBR DRUG-seq U2OS MoA Box Gene Expression Profiles
Set type: drug perturbation
Association: gene-drug perturbation associations by differential expression of gene following drug perturbation
Measurement: gene expression by RNA-seq

Increased expression (3):
- PQBP1 (polyglutamine binding protein 1)
- DAD1 (defender against cell death 1)
- CST3 (cystatin C)

Set: AC-14-FX35_0.01uM
Dose=0.01uM, N-Ethyl-2-[(6-methoxy-3-pyridinyl)[(2-methylphenyl)sulfonyl]amino]-N-(3-pyridinylmethyl)acetamide, Orexin OX-2 Antagonists targeting HCRTR2 (Novartis, 9981404)
Link: https://pubchem.ncbi.nlm.nih.gov/compound/9981404
